Gene list: LJP007 HEPG2 24H-BMS-777607-1.11
Species: Homo sapiens
Database: Enrichr library LINCS L1000 Chem Pert
Set type: genes differentially expressed after treatment with a drug or compound
Resource: https://clue.io/

Up-regulated or higher (49):
- KRT6B (keratin 6B)
- FABP7 (fatty acid binding protein 7)
- ZIC1 (Zic family zinc finger 1)
- POLG2 (DNA polymerase gamma 2, accessory subunit)
- NOTCH2NLA (notch 2 N-terminal like A)
- CYTL1 (cytokine like 1)
- ALCAM (activated leukocyte cell adhesion molecule)
- TXNIP (thioredoxin interacting protein)
- PHKA1 (phosphorylase kinase regulatory subunit alpha 1)
- C6orf62 (chromosome 6 open reading frame 62)
- DCLK1 (doublecortin like kinase 1)
- HBB (hemoglobin subunit beta)
- CALML5 (calmodulin like 5)
- MLLT3 (MLLT3 super elongation complex subunit)
- PDIA3 (protein disulfide isomerase family A member 3)
- TPBG (trophoblast glycoprotein)
- ID1 (inhibitor of DNA binding 1)
- PTN (pleiotrophin)
- FHL1 (four and a half LIM domains 1)
- UGT2B28 (UDP glucuronosyltransferase family 2 member B28)
- GALNT3 (polypeptide N-acetylgalactosaminyltransferase 3)
- CYBA (cytochrome b-245 alpha chain)
- ANK3 (ankyrin 3)
- KLF6 (KLF transcription factor 6)
- ATP8A1 (ATPase phospholipid transporting 8A1)
- RETREG1 (reticulophagy regulator 1)
- COL9A3 (collagen type IX alpha 3 chain)
- AUTS2 (activator of transcription and developmental regulator AUTS2)
- UAP1 (UDP-N-acetylglucosamine pyrophosphorylase 1)
- HSP90B1 (heat shock protein 90 beta family member 1)
- CXCL14 (C-X-C motif chemokine ligand 14)
- GLUL (glutamate-ammonia ligase)
- MGP (matrix Gla protein)
- TPD52 (tumor protein D52)
- LTF (lactotransferrin)
- AKR1C2 (aldo-keto reductase family 1 member C2)
- CLIC3 (CLIC family member 3)
- ANXA3 (annexin A3)
- PRG2 (proteoglycan 2, pro eosinophil major basic protein)
- GPM6A (glycoprotein M6A)
- RGS5 (regulator of G protein signaling 5)
- DLC1 (DLC1 Rho GTPase activating protein)
- STOM (stomatin)
- ZNF586 (zinc finger protein 586)
- CRYAB (crystallin alpha B)
- APOD (apolipoprotein D)
- NEFL (neurofilament light chain)
- CEACAM6 (CEA cell adhesion molecule 6)
- PPARD (peroxisome proliferator activated receptor delta)

Down-regulated or lower (18):
AMIGO2, ASS1, BEX1, CDC42EP3, EPAS1, GATA3, GIMAP6, HLA-DQA1, ME2, MXI1, NBL1, PLAAT1, PNMA1, SHB, SUSD4, TNNT1, WDR7, WT1
